# BRD-A18763547_-666_PC3_6.0_h_10.0_um

Organism: Homo sapiens
Source: Harmonizome dataset LINCS L1000 CMAP Signatures of Differentially Expressed Genes for Small Molecules
Set type: small molecule perturbation
Association: gene-small molecule associations by differential expression of gene following small molecule perturbation
Measurement: gene expression by L1000 assay

Increased expression (66):
- 1060P11.3
- ABHD4 (abhydrolase domain containing 4, N-acyl phospholipase B)
- ADIRF (adipogenesis regulatory factor)
- AKR1C1 (aldo-keto reductase family 1 member C1)
- AKR1C2 (aldo-keto reductase family 1 member C2)
- AKR1C3 (aldo-keto reductase family 1 member C3)
- ANPEP (alanyl aminopeptidase, membrane)
- APOD (apolipoprotein D)
- AQP1 (aquaporin 1 (Colton blood group))
- AQP3 (aquaporin 3 (Gill blood group))
- CA2 (carbonic anhydrase 2)
- CALML5 (calmodulin like 5)
- CARHSP1 (calcium regulated heat stable protein 1)
- CCNG2 (cyclin G2)
- CD55 (CD55 molecule (Cromer blood group))
- CDK19 (cyclin dependent kinase 19)
- CDKN1A (cyclin dependent kinase inhibitor 1A)
- CDKN1C (cyclin dependent kinase inhibitor 1C)
- CHAC1 (ChaC glutathione specific gamma-glutamylcyclotransferase 1)
- CTH (cystathionine gamma-lyase)
- DDIT3 (DNA damage inducible transcript 3)
- DDIT4 (DNA damage inducible transcript 4)
- DENND1B (DENN domain containing 1B)
- FADS1 (fatty acid desaturase 1)
- FDFT1 (farnesyl-diphosphate farnesyltransferase 1)
- G6PD (glucose-6-phosphate dehydrogenase)
- HBB (hemoglobin subunit beta)
- HBP1 (HMG-box transcription factor 1)
- HMGCS1 (3-hydroxy-3-methylglutaryl-CoA synthase 1)
- HMOX1 (heme oxygenase 1)
- HSD17B11 (hydroxysteroid 17-beta dehydrogenase 11)
- HSPA6 (heat shock protein family A (Hsp70) member 6)
- IER5 (immediate early response 5)
- IGFBP2 (insulin like growth factor binding protein 2)
- INSIG1 (insulin induced gene 1)
- KAT6B (lysine acetyltransferase 6B)
- KCNK1 (potassium two pore domain channel subfamily K member 1)
- MAFB (MAF bZIP transcription factor B)
- MMP1 (matrix metallopeptidase 1)
- MSMO1 (methylsterol monooxygenase 1)
- MTSS1 (MTSS I-BAR domain containing 1)
- MYBPC1 (myosin binding protein C1)
- MYH11 (myosin heavy chain 11)
- NEB (nebulin)
- NIBAN1 (niban apoptosis regulator 1)
- NPC1 (NPC intracellular cholesterol transporter 1)
- NRGN (neurogranin)
- NSDHL (NAD(P) dependent 3-beta-hydroxysteroid dehydrogenase NSDHL)
- PLAU (plasminogen activator, urokinase)
- PLIN2 (perilipin 2)
- RBPMS (RNA binding protein, mRNA processing factor)
- RNASE1 (ribonuclease A family member 1, pancreatic)
- S100P (S100 calcium binding protein P)
- SCD (stearoyl-CoA desaturase)
- SH3BGRL (SH3 domain binding glutamate rich protein like)
- SLC1A1 (solute carrier family 1 member 1)
- SQLE (squalene epoxidase)
- SQSTM1 (sequestosome 1)
- TFPI (tissue factor pathway inhibitor)
- THBD (thrombomodulin)
- TMEM158 (transmembrane protein 158)
- TNFAIP6 (TNF alpha induced protein 6)
- TNFSF10 (TNF superfamily member 10)
- TNNT1 (troponin T1, slow skeletal type)
- TPSAB1 (tryptase alpha/beta 1)
- TPSB2 (tryptase beta 2)

Decreased expression (37):
ABCE1, BCLAF1, BEX1, CCN1, CCND1, CDC25A, CDH2, CHI3L2, CHL1, DDX3Y, DNAJC2, DUSP14, FAM216A, GNL3, GOLGA8A, GSPT1, LTF, MRPS2, MYH10, NOC3L, NOLC1, NOP16, PEG3, PKN2, PLOD2,
POLR1C, PPP2R1B, PUM3, RRP12, RRP1B, SLC7A6, SRSF7, SYNCRIP, TFRC, TM9SF3, TRIP13, WDR3
